BRD-K43620258_3,5-dichloro-2-hydroxy-N-(2-methoxy-5-phenylphenyl)benzenesulfonamide_HT29_6.0_h_80.0_um
Homo sapiens, Harmonizome dataset LINCS L1000 CMAP Signatures of Differentially Expressed Genes for Small Molecules

Set type: small molecule perturbation
Association: gene-small molecule associations by differential expression of gene following small molecule perturbation
Measurement: gene expression by L1000 assay

Increased expression (109):
HERPUD1, S100P, KLF6, NARS1, UPP1, INSIG1, TXNIP, MFAP5, NTRK2, JUND, YARS1, CD55, TSC22D3, AREG, ARHGEF2, H1-2, IFRD1, SHMT2, MCL1, ASNS, BTG2, ANXA10, TACSTD2, GADD45A, MOCOS,
PTP4A1, DDIT3, S100A14, PCK2, CEBPD, NUPR1, TRIB3, TRIB1, IER3, JUN, FHL2, G0S2, GOT1, CD24, BTG1, PER1, MBNL2, PTGS2, ACVR1, AARS1, KLF4, PSAT1, CAB39, IL1A, LARP6,
DNAJB9, GDF15, SMAD3, GARS1, TBC1D9, MAP1LC3B, SARS1, SAT1, FOSL1, GTPBP2, MT1F, WARS1, CDKN1A, SLC3A2, NEAT1, PPP1R15A, PMAIP1, ISG20, MARS1, EZR, IARS1, PHGDH, 1060P11.3, HMOX1, STC2,
MT1G, NFIL3, ANXA1, KLF9, MAFF, VEGFA, RHOBTB3, CEBPG, XBP1, FHL1, THBS1, HK2, KCNK1, PHLDA1, NAMPT, CSTA, TRIM2, FTH1, EPAS1, EREG, H1-0, CARS1, ATF4, ATF3, GRB10,
GFPT1, TIPARP, PPARD, FOXO3, SLC7A11, EIF5A, MTHFD2, DDIT4, SCGB2A2

Decreased expression (25):
ATF5, AURKA, B3GNT1, BEX3, C2CD2, CDC25A, CKAP2, GNG11, H2AX, HMGN3, HOPX, HOXA10, HSPA1A, JADE2, KIF20A, LBH, MMP12, SCG2, SKP2, SLC5A6, SPINK2, TFPI2, TGM2, TMEM158, ZC3HAV1
